# Finasteride_NCI-H2347

Organism: Homo sapiens
Source: Harmonizome dataset Tahoe Therapeutics Tahoe 100M Perturbation Atlas
Set type: drug perturbation
Association: gene-drug perturbation associations by differential expression of gene following drug perturbation
Measurement: gene expression by RNA-seq

Finasteride perturbation in NCI-H2347 cell line (Tahoe Therapeutics)

Increased expression (100):
FTH1, FN1, GRB10, PABPC1, VEGFA, BHLHE40, CALR, HSP90AB1, MYH9, IGFBP3, ENO1, LAMB3, HSP90AA1, FNDC3B, KRT7, MAL2, ANXA2, TOP1, EEF2, TMSB4X, SEMA3B, ADAM9, RBPJ, RHOA, MYL6,
PLAU, FXR1, CANX, AHNAK, UBA6, RNF145, G0S2, NAMPT, GARS1, MBOAT2, KRT18, HNRNPA1, FAM13A, PTMA, BZW1, NPEPPS, CCNL1, RPS3, RPL35A, ARRDC3, P4HB, KMT2E, DHX15, TRIO, CTSB,
HNRNPC, MATR3, LPP, DSPP, PTK2, IRF6, IQGAP1, GPRC5A, PGK1, PPP1R15A, SRRM2, UBE2E1, SPTBN1, RAD21, YBX1, SLC2A1, CD47, HIF1A, TMSB10, SACK1A, TMED9, HNRNPU, COPA, AHDC1, SF3B1,
MSI2, DYRK1A, RAD23B, UBAP2L, B2M, TPI1, PPP4R1, ANKRD11, CCND1, SEC23A, NAV2, KRT8, PUM1, ITGB1, RACK1, F11R, EIF4B, PJA2, RPL23, PLEC, AKAP13, EEF1A1, CLIC1, SLC20A1, EIF3A

Decreased expression (100):
GAPDH, ITGA2, HSPA5, ACTG1, NDRG1, ZSWIM6, RPS2, HSP90B1, SDC4, GBE1, CD55, GOLGA4, FBXO32, NPM1, IFI27, EXT1, NFKBIZ, STAT1, POTEF, ABTB2, GOLT1B, S100A6, RPS13, TENT2, BRD2,
DSG2, ELL2, CEP350, RPL27A, RPL38, RPL19, ABL2, PARP14, TXNIP, CDCP1, MYO1E, ARIH1, CNBP, FTL, EIF3H, GLS2, EIF1, RYBP, CLTC, DTNA, RPL15, TXNRD1, ARL6IP1, NIPBL, WSB1,
ERBIN, RPL9, RPLP2, UBC, MNAT1, ANKRD17, MYO10, NT5C3A, RNF19A, PLSCR1, RICTOR, NFKB1, PALLD, RPL7, PLOD2, MDM2, ANO6, RAB11FIP1, ERC2, SACK1B, CDK13, EIF2AK2, MAN2A1, NUMB, TFPI2,
RPS8, IFI44L, GPHN, RPL32, PPP2R3A, RPL6, ATXN1, SNX6, CSNK1A1, PELI1, OCLN, TLE1, NUP98, ARHGAP5, MAP4K3, RAB10, IFIT3, PEAK1, KPNA4, TAX1BP1, JMJD1C, MT2A, MAPK8, HSPA8, H1-4
